Organism: Homo sapiens
Source: Harmonizome dataset CM4AI KOLF21J CRISPRi Gene Perturbation Atlas
Set type: gene perturbation
Association: gene-gene perturbation associations by differential expression of gene A following perturbation of gene B
Measurement: gene expression by RNA-seq

Increased expression (247):
IRX1, TPBGL, TNNI1, SLX1A, SMIM22, ZNF534, PTCRA, DPPA3, ADAMTSL2, NPIPB15, APOL4, VSTM2A, MRC1, HCRT, CD34, ARSH, ZMYND10, H3C13, DNAJB13, FNDC1, RASAL3, CAPSL, TMEM179, FABP12, UCP3,
GSTM5, TNFSF15, SCG2, SCN2B, PLIN1, SPINK4, ADTRP, PCDHB4, TMEM151A, NCF1, APOA2, NUDT6, SSMEM1, TBATA, CAPS, HLA-DPA1, TMC8, AIPL1, SPDEF, LOC105378220, THEMIS, TMEM121, S100A2, RPGR, PBOV1,
GPR20, NRROS, MEIKIN, C3orf22, PSCA, DLX4, COPZ2, HIC1, COXFA4L2, MGAT4D, SPEM1, TCERG1L, KRT86, TMEM40, RDH8, TMEM190, ARL14EPL, FAM107A, CNTN3, YIPF7, GIPC3, PNMA8B, CIROZ, PRR20G, WASL-DT,
PEAK3, H2BW1, MPIG6B, SPACDR, BICDL1, CCN3, CFAP65, FGFBP2, ARHGAP15, CNTFR, PRB4, RLBP1, RS1, ISM2, NRN1, HRH1, INHBC, CHADL, MAP3K7CL, FGD2, ZBTB12, CALCA, ANXA13, CDKN2A, CDSN,
PRR18, LECT2, TPTE, HAPLN2, NPIPB9, CXCL16, PTP4A1, CBLN3, USP26, RBP4, CEACAM16, AQP7, CYP2A6, TPSB2, NPFFR1, NIPAL4, MAB21L2, TTC9B, C2CD4A, CERKL, CLDN34, ESAM, KCNN4, MBOAT4, FBXO39,
IL17REL, GNA15, KCNK7, RNF112, ISL1, HOPX, KLK9, HIGD2B, QRFP, LGALS13, POU4F1, SERPINB3, BHMT, HLA-DMB, SLC17A3, DAW1, SLC6A20, KLK7, KL, PRR35, TAAR1, ZC3H12D, GSTA1, CDH17, ZNF519,
CFI, DNAJC22, MMP12, CLEC2A, PSORS1C1, OR1G1, ZBBX, VWC2L, AMDHD1, CEACAM21, ATL3, LAMP5, CD8B, AGBL4, TGM3, PRTN3, PITX2, ROM1, ANKRD33, AREG, TBC1D28, ACKR2, VWF, RMND5B, MED27,
GABRP, STAT6, EIF3C, PVR, MITD1, ADCY10, RPL36A, CFAP96, PCDHGA11, ABCA12, LTV1, BRAT1, UBE2G2, ATP6V0A4, RSPRY1, ZNF532, SGCG, MTPN, SLC4A7, CBX7, VEGFC, OR2B6, FGR, APOBEC2, ZNF320,
CLN3, DCST2, KCNT1, PPP2CA, DPF1, EFCAB13, GCSH, SARNP, RAB3IP, DNAJC9, AFF3, GOLGA5, TOP6BL, ACYP1, JAG2, TOP2B, BCL7C, EEF2KMT, PPIL3, ZNFX1, PLCB1, GFER, TCEAL3, CSPP1, DROSHA,
DCAF8, KLHL27, RAD50, ZNF106, CPT1B, CENPX, TOPORS, GRHL2, PAXIP1, ATP13A3, FRAS1, MPZ, KLF6, TDRD1, SLC1A1, CYP1B1, LCA5L, LRRC17, SOX12, CHRNA9, SMIM18, MRPL47

Decreased expression (104):
SLC44A4, CD37, SPEF2, MYO7A, CLNK, SLC16A8, FAM162B, PHETA1, RASSF6, CLCN2, ACSM1, RGPD5, CD36, KIF19, TMEM215, PPP1R3C, LOC122526780, LRRC66, FSCN3, H4C4, FAM240C, CHRD, EFHB, TSSK6, HMGCLL1,
PLEKHG7, COL20A1, SLC6A1, FGF16, BRINP3, GNG8, ESPNL, CRYBA1, RIPPLY2, GRIN3A, KLF9, AGXT2, OR56A1, FKBP1C, IP6K3, LYL1, RPL12, TMEM31, SCT, PAM16, CFAP43, PPP1R26, COL17A1, H2AC20, DHX34,
NFATC4, TTYH1, FAM186B, CCDC158, FLRT1, RUMY3, TNS3, FAM133B, RAMP2, SCARB1, HSD11B1L, SLC12A5, ZNF583, EME1, ZNF423, TMEM94, C10orf143, ADGRA3, GMDS, USP20, PSENEN, IL6ST-DT, ZNF451, FGF8, POU2F3,
CRAMP1, FAM111A, CLGN, BTD, ANKRD40, STX3, TRAPPC1, STPG2, RSPH9, RNF19A, ZMYM6, ICA1L, NAV1, ABCC8, ARL1, METTL3, LINC02762, SLC7A2, FBXO45, DOCK9, LPIN3, SIRPA, SAV1, SNRNP25, CDC50B,
CCDC157, TNFRSF10A, RNH1, ABHD10

Set: MYCL
v-myc avian myelocytomatosis viral oncogene lung carcinoma derived homolog.  (NCBI Entrez Gene Database, 4610)
